Gene list: Left Ventricle Non-Failing Magnet GSE141910 1
Species: Homo sapiens
Database: Enrichr library RNAseq Automatic GEO Signatures Human
Study: GSE141910
Set type: genes differentially expressed between conditions of a GEO RNA-seq study

Up-regulated or higher (250):
ABCC1, ACP1, ADAMTS1, ADAMTS4, ADAMTS9, ADRB1, ADRB2, AGFG1, AKIRIN1, AMD1, ANKLE2, AOX1, AQP4, ARHGAP26, ARMC8, ARRDC4, ART3, ASB8, ASNSD1, ATP1B1, ATP2A2, BCL11A, BCL2L13, BCL6, BEAN1,
BMAL1, C1orf105, C3orf36, C8orf88, CALCOCO2, CCDC69, CCL2, CCNG1, CCT2, CD38, CDV3, CEBPG, CERS2, CERS6, CFAP77, CHAC2, CHDH, CHPT1, CHRAC1, CHST9, CNTN3, COG2, COQ8A, CUL3, CYYR1,
DDX52, DEGS1, DLAT, DNAJC16, EGLN1, EI24, EIF4EBP2, ELK1, EPN2, FAM120A, FAM220A, FAM222B, FAM53C, FANCI, FBXL5, FOXF1, FOXJ2, FP325317.1, FZD5, G0S2, GAREM1, GATA2, GCLM, GMNC, GPAT4,
GPR4, GRB14, GREB1L, GSR, GUCD1, GZF1, HADHB, HAPSTR1, HEY2, HHEX, HNRNPA2B1, HNRNPF, HOOK1, HSPA14, HYLS1, IL10, ILRUN, INKA2, IRS1, ISCA1, JAK1, KCMF1, KCND3, KLF10, KLF11,
KPNA2, LARP1B, LPAR6, LPIN1, MAN2A2, MARK3, MARVELD2, MAVS, MBD2, MEIS1, MFHAS1, MGST1, MIEF1, MIOS, MITF, MLIP, MLX, MTIF2, MTMR10, MTRF1L, MTUS2, MYH6, MYOT, NAA50, NAMPT,
NANOS1, NANP, NCEH1, NFIL3, NFYB, NGLY1, NKIRAS1, NOP14, NR4A2, NRARP, NSMAF, OPA3, OSBPL1A, PALLD, PIK3CB, PLA2G12A, PLA2G4F, PLCL1, PLCXD3, PLK2, PLXNB1, PODXL, POT1, PPARGC1B, PPEF1,
PPL, PPM1L, PPP1CC, PPP1R3D, PPP3CC, PPP6C, PPP6R3, PPTC7, PRKAR2A, PRKRA, PRPF4, PSMD12, PSME3, PSME4, PTDSS1, PTGER4, PTP4A2, RAB9A, RAD1, RBM17, RCAN2, RDH10, RNASE2, RNF168, RNF41,
RP11-216L13.16, RPS6KA2, RUNDC1, SELE, SERPINA3, SGPP2, SH2B3, SHE, SHQ1, SIPA1L2, SLC25A44, SLC25A46, SLC36A4, SLC41A1, SLC66A1LP, SLCO3A1, SLTM, SMYD1, SOCS3, SOX7, SPRTN, SRSF8, ST3GAL1, ST3GAL5, ST6GALNAC3,
STEAP3, STRADB, STRBP, TAB2, TBC1D4, TBX3, TCF24, TENT5C, TGFBR3, THBD, TIFA, TIGAR, TMED5, TMEM178B, TMEM192, TMEM245, TMEM38B, TMEM70, TMTC1, TOMM70, TPRKB, TPST2, TRIB2, TRIM13, TRIM24,
TRIM37, TRIT1, TRMT2B, TRMT61B, TXNRD1, UBN1, UCHL5, USP10, USP31, USP7, UTP15, VIT, VPS13D, VPS26C, WDR20, WWP1, YOD1, YY1, ZBTB18, ZDHHC13, ZDHHC3, ZFP92, ZMPSTE24, ZNF639, ZNG1B

Down-regulated or lower (250):
ACE, AEBP1, AGTR2, AK5, ALDH1A2, AMOT, ANKRD34C, ANTXR1, APBB3, APCDD1L, AQP10, ARHGAP1, ARHGAP22, ARMC9, ARMS2, ARRDC2, ASPN, BACH2, BEX1, BGN, BMP4, BOC, BPI, BTG2, BTN3A1,
C1QTNF2, C1QTNF7, CA5B, CAPN5, CARD11, CC2D2A, CCDC3, CCDC80, CCL5, CCN2, CD163L1, CD1C, CD247, CD74, CERCAM, CERS1, CHIT1, CHRNA3, CHST6, CLEC1A, CMA1, CMTM2, CNPY4, COL14A1, COL15A1,
COL16A1, COL1A2, COL22A1, COL8A1, COL8A2, COL9A1, COLGALT2, COMP, CPQ, CRACD, CREB5, CRISPLD1, CRMP1, CSF1R, CTLA4, CTSK, CX3CL1, CXCR4, CYS1, CYTL1, DDIT4, DHX58, DNM1, DPT, DPYSL3,
EEF1A1P13, EEF1A1P5, EFS, EVL, EXT1, FAM231D, FAP, FAR2P2, FBLN7, FBXL2, FBXO17, FCER1A, FCGR2B, FCGR3B, FHAD1, FIBIN, FMOD, FNDC1, FREM1, FRZB, FUT4, FYN, GADD45G, GAL3ST4, GAP43,
GAREM2, GDF6, GDF7, GLI2, GLIS1, GLT8D2, GNA14, GPCPD1, GZMA, GZMB, GZMH, HAAO, HAPLN1, HBA1, HBA2, HBB, HHAT, HLA-DPA1, HLA-DPB1, HLA-DQB1, HMGN1, HNRNPA1L2, HNRNPCP3, HPGDS, HRK,
HTR2A, HTRA1, IKZF3, IL34, ISLR, ITGAL, ITIH5, JAM3, KCNA5, KCNN3, KIRREL3, KLRB1, KLRK1, LAMP5, LEFTY2, LRRC17, LSP1, LTBP2, LUM, MAGED2, MAPK10, MATN2, MDK, MFAP4, MIA,
MID1, MINDY4, MME, MMP2, MORC4, MOXD1, MRC2, MSS51, MXRA5, MYH10, NFKBIA, NLGN3, NLRP3, NRK, NT5E, NTM, OAS1, OGN, OLFML1, P2RY13, PAMR1, PCOLCE2, PCYOX1L, PDE1A, PDE4C,
PENK, PHLDA1, PI16, PIK3R6, PLBD1, PLD4, PODXL2, PRF1, PRKAG3, PRMT2, PRRT2, PSRC1, PTGDR2, PTN, RAB37, RASD1, RASL11B, RNASET2, RP11-693N9.2, RTL3, SARDH, SCARA3, SCG2, SCG5, SCML4,
SCN2B, SCUBE2, SELL, SEMA5B, SERPINE2, SEZ6L, SFRP4, SGCE, SIDT1, SKP1P1, SLC16A2, SLC16A9, SLC1A7, SLIT2, SMOC2, SNAI2, SNCA, SNCAIP, SOCS1, SPRY4, SSC5D, STARD5, STON2, SULF1, SYT11,
SYTL2, TCF21, TENM4, TESPA1, THBS3, TIMP2, TK2, TLL2, TMEM204, TMEM98, TOP6BL, TRO, TSC22D3, TSPAN11, TTLL3, UBA7, UBE2L6, USP51, WNT9A, XG, ZC3H12D, ZFP90, ZMYND15, ZNF135, ZNF812P
